Set: RARA knockdown 96h PC3
Species: Homo sapiens
Database: Enrichr library L1000 Kinase and GPCR Perturbations
Set type: genes differentially expressed after knockdown, knockout, mutation or overexpression of the named gene
Resource: https://clue.io/

Up-regulated or higher (300):
NUS1P3, PPP6R2, CFAP410, RAP1GAP, DNAH2, RBMS2, PIN1P1, EPHB4, HFE, PRX, GLRA2, MTRF1, CBX8, LGALS8, CCT8L2, MED25, LOC100134713, PMS2P4, OPRD1, ARL4D, DOC2B, KCNAB2, CLDN14, ARMC7, H2BC3,
TBX1, PPARD, MAS1, TUBA1B, TP53BP1, ZNF671, KRTAP1-1, GNAZ, GPRC5C, GPR173, RCE1, FRMD8, C8G, CAPN5, TMUB2, H2AC18, KSR1, CA5A, TMEM143, PHAF1, RBMXL2, MIR622, NGB, PCDHA10, FUT3,
H2AC13, ADI1, CDK5, NDUFA2, TNP1, MRTFA, FLJ13224, MYH14, TUBGCP4, ZNF428, STRN, IL33R, GRIA4, MTSS2, HTR5A, H2AC4, NOS1, HAAO, DGCR6L, GABPA, H2BC17, VPS53, HPS1, MCM3AP, PIP4K2B,
ASPSCR1, HES1, CASR, GPR50, SFRP5, MASP2, S100A13, KLF15, RPS3A, HTR3B, KCNC1, UBAP1, DELEC1, EPB41L4A, HS2ST1, IGFBP5, GATB, ADAMTS12, MGAT3, TMEM59L, TACR1, PCDHB1, TSHZ2, NUP214, FAM120C,
PSMD5, UBXN1, HUWE1, IRF2, AMBP, CCDC33, SLC6A6, BTN2A3P, CIB2, KCNQ3, CST8, CPN2, ALX4, SLC22A17, MTIF2, WDR55, HMG20B, CHMP5, ATF5, RBPJL, THRB, C14ORF56, SLC9A3, DISC1, ACADS,
P2RX2, NAT8B, DDX43, RPS16, DNM3, GIPC1, PFKFB4, ZNF10, CD58, HGC6.3, UGT2B15, SOX4, YEATS2, KIR2DL3, MTHFSD, ZNF235, CASP10, ZNF345, DSCR4, COQ6, ZNF248, CMA1, BCL3, SNED1, CEACAM4,
SGTA, AVPR1B, KLHL1, GCGR, MYH15, MAPK8IP2, TMEM94, DAXX, H3C8, TCP10L3, FOXO4, MAP1A, ERICH1, PRAMEF10, GNAO1, ARID5B, DCAF13, TPT1P8, KIFC3, IFNB1, TRPC2, CRYGA, SLC13A4, KLF3, H3C10,
MADCAM1, CTDSP1, TTC22, CCZ1, RNPEPL1, ZXDB, TIMP2, HRH3, MYO5A, KIR3DS1, SAFB2, CDK3, KCNJ1, CLDN11, GPER1, SMAD5-AS1, ANGPTL8, RPS28, PRY, POLRMT, GATA1, RAX, LUZP4, P2RY4, ZFTRAF1,
DPYSL4, ZFP36L1, OSBP, ZNF358, ADRA1A, NPFFR1, KCNC4, NRBP1, PKLR, DUSP22, P2RX6, APOL2, LIAS, GFRA3, ATPAF2, BARX1, PDGFB, GPR15, ZNF362, P4HA2, PAX8, C5AR2, SLC6A7, ZNF280A, SLC5A5,
HCRTR2, PCDHA3, VWA7, SSX7, POMT2, PFKL, RLBP1, FER1L4, ACE, NEU3, INF2, SMOX, SLC25A44, ASIC3, MYCNOS, SYNGR1, KCNMB3, MTNR1B, ERBB3, TLR6, DENND6B, BTNL2, CD1E, NPTXR, CRB1,
GPR4, TUBGCP2, BUD31, SLC25A23, DUSP21, POLR2E, PVT1, GRIP2, OR7E24, PHLDB1, ACAA1, NOL8, HTR1A, PROP1, ZNF385D, ATOH1, OCM2, AGRN, SPTBN1, TNPO3, CDK19, SEMA4G, ATP5F1D, MAX, H3-4,
TP53I11, SFMBT1, ZNF419, XIST, PTPRB, RERE, MT1G, PTMS, USP29, PRDM12, MAP2K5, SLC19A4P, UFC1, NENF, LIM2, TRAPPC3, FAM131B, SEMA7A, LINC03124, SUGP1, MYBPC3, STMN4, SLTM, CORO1C, GIP

Down-regulated or lower (300):
TDRKH, PDPK1, SPACA1, OR2J2, LCMT2, GABRG3, LEMD3, NPAT, CYP7B1, HIRIP3, PRMT2, MYO3A, TAPT1, PPEF2, ATG12, HRH4, MCF2L2, MYO7B, CATR1, NR2E3, UBC, DMAC2L, NUP188, FKRP, TTC39A,
TADA2A, GNGT1, ANKS1B, DMC1, LOC100131298, CHRNB4, SRSF10, DRD1, TRMT11, MTRF1L, ADAM3A, PRO2964, CENPA, IRS4, PTGIR, MORC1, SH3TC2, UBQLN3, RASGRF1, PRO2012, CMKLR2, GNL3LP1, DOP1B, NSUN7, F2RL3,
METTL5, TBC1D29P, HS3ST3B1, MAGEB4, ARHGEF17, RTF2, TLL1, TRIM10, ADGB, KCNV1, GARNL3, EDA, TERT, KNL1, MYCBP, ROS1, CAMKK2, KIAA0087, CSTF1, MIA2, HEXA-AS1, GRM8, CTAGE1, ADGRV1, RPLP0,
LOC647070, EMSY, MS4A5, PRPS1L1, CDY1, MAGEC3, FAM224A, KCNA3, COX10, PPP1CC, TIMP1, ANAPC5, DNASE1, OR7E19P, CEP85, SLC25A31, ADAM5, CRH, H2AZ1, ADAM2, SLC5A7, CFAP74, PAX4, ZIC4, CNKSR2,
PTTG3P, ADAM18, FBXO4, STEEP1, TNIP3, RCHY1, ABCC9, TSBP1, LRRC37BP1, IFNA10, GTPBP10, PLK4, GTPBP1, NCBP1, CCDC144A, ZNF157, OR2B2, IL1RAPL2, SLC68A1, BLTP3B, CCDC88C, C1orf105, TIMM9, RBMY2FP, OR10J1,
PEX5L, TIMELESS, IFNA5, MCOLN3, NPHP1, DEPDC1, DDX4, AKAP5, DYM, LINC00837, SPAG7, ST8SIA3, ZFR2, PPARG, LOC100505960, AMOT, GLE1, CT62, VENTXP1, TBR1, LZTS1, LOC100287483, MROH9, MED22, PRDM5,
GGTLC2, FAM13C, DCK, BPESC1, ANKMY1, LRAT, CYP2R1, IMPG1, NFX1, CRY2, CLCA3P, LOC100127886, PBOV1, NR2F6, USH2A, CSNK1G1, CFAP68, TFDP3, GLRA3, MGC13053, ZBTB33, KXD1, CCDC30, SPO11, LCOR,
CCL23, LILRB1, ZNF234, CISD1, CNTN5, CYLC2, TUB, MAGEB3, SPATA6L, ZNF613, CEP250, DGCR5, CHRM2, CKS2, ADCY10, TAS2R16, PIWIL2, ZNF674, LDHAL6B, TDRD1, ILF3, KIF2C, ANKRD26, HIC1, CENPT,
AGGF1, STAMBPL1, DMAC2, MCF2, LPCAT3, IL17A, NAA38, SS18, SLC35A1, USP53, PIAS1, OSGIN2, DIAPH3, ARPIN, RAD51, ERAP1, RPA3, RNF32, KDM4D, NEMP1, RECQL5, PLSCR2, VHL, IAPP, CRHR1,
PAX5, GTF3C3, HR44, VEZT, AFF3, PLCH1, WDR4, GP5, ERC1, RBM7, MCM3, TTTY2, POLR2I, SCN11A, CYP2U1, PHKA1, CDH20, CEP41, AGBL3, WNT8B, SLC4A10, ZNF839, CRISP2, L2HGDH, FN3K,
RHPN1-AS1, KCNH6, KRT37, CNGB1, BRD7P3, ZNF695, PLAGL2, EPYC, RFC5, CDC20, RGS7, RHBDD3, TMEM50A, PIGO, PURG, E2F1, WRNIP1, OR1A1, USP49, PCDH11Y, RAB28, MAP7D3, SOX30, NYX, KRTAP1-3,
PPIA, LARP4, CDX4, NIN, OR7A17, PIK3R4, CRX, VPS50, OR1E1, BUB1, RPGRIP1, LINC01587, PREX2, PSORS1C1, GCM2, CDH9, CLOCK, LOC51145, RPA1, FBXO22, VAV2, TARDBP, PDE6C, KIAA0319, RNPS1
